Organism: Homo sapiens
Source: CM4AI KOLF21J CRISPRi Gene Perturbation Atlas, Harmonizome

Up-regulated genes (244):
AANAT, ABCB5, ABCC12, ACSM4, ADAMTS5, ADCY2, ADGRE1, ADGRG1, ADH1B, ADSL, AKR7A3, ANGPTL3, ANO6, AQP7B, ARL6IP1, ATP11C, ATP6V0D2, AVPR1B, BRS3, BTAF1, BTLA, C19orf67, C8orf74, CA6, CALCB,
CAP1, CATSPERZ, CBX8, CBY2, CCL15, CCL5, CCN2, CD1C, CD80, CD8B, CDS2, CEP135, CFAP184, CHADL, CHMP3, CLRN1, CMTM6, CNTF, COL17A1, COLEC10, CPA2, CRBN, CSAG2, CTSF, CTSK,
CYSLTR1, DBH, DCAF5, DDX53, DEFB134, DHH, DLK1, DLX6, DMBX1, DNAJC16, DNMT3B, DRC1, EDIL3, EWSR1, FAHD2A, FAM187B, FBXO47, FGG, FGR, FKBP1C, FNDC1, FOXA1, FOXD4L5, FOXO3B, FUOM,
GALNT15, GALNT5, GATA3, GBP3, GBP7, GIPC3, GOLGA6D, GOLGA7B, GOLGA8M, GOLGA8R, GPR150, GPR85, GRB7, GREP1, GUCA1C, GUCY1A2, GYS2, H2BC10, H2BK1, H3-5, HAUS6, HCRTR2, HDC, HEPN1, HES7,
HIF1A, HMGB1, HMGCS2, HOATZ, HS3ST3B1, HSF4, IDH3B, IGIP, IL17REL, IL1B, IWS1, KASH5, KCNV2, KLRF1, KNG1, KRT20, LAIR1, LAMP5, LAPTM5, LILRA6, LIMS3, LRRD1, LST1, LY6H, LY6L,
MAGEB17, MEIOB, MFAP1, MGP, MKLN1, MPL, MPRIP, MRGPRX3, MRPL21, MRPS16, MSR1, MT1G, MT1H, MYADML2, MYBPHL, MYL10, MYO16, MYOM3, MYOZ2, NACA2, NEURL1B, NNMT, NUTM2B, NXPE1, NXPH3,
NYX, ODF1, OIT3, OOSP1, OR13A1, OR2AT4, OR2L13, OR51B5, OR52E5, OR5B2, OXT, PARD6B, PCNP, PDF, PDZK1IP1, PLA2G1B, PLA2G4D, PLCD4, PNOC, POFUT2, POU2AF1, PPEF2, PRMT3, PROX2, PRR18,
PSORS1C1, PTPRD, PXT1, PYY, RAB5C, RASSF6, RCVRN, RNF144B, RSPO1, SAA1, SAMD11, SF3B2, SF3B3, SIPA1L3, SLC22A9, SLC25A47, SLC45A2, SLC6A2, SLC6A7, SMIM22, SMIM31, SMYD1, SOAT2, SOSTDC1, SPINK14,
SPRR2F, SRD5A2, SRM, SRRM1, SSNA1, SSTR1, TAF9B, TAS1R2, TAS2R13, TBX20, TCN2, TESPA1, THSD8, TLE7, TLR6, TMEM127, TMEM235, TMEM237, TMEM270, TMIGD2, TMOD4, TNFRSF9, TNNI1, TOMM40L, TPST2,
TRAIP, TRIB3, TRPC6, TSPO2, TTR, UBE2U, UCN, URI1, USB1, VPS37A, VSTM1, WFDC11, WT1, ZC3H11B, ZC3H12D, ZIK1, ZMAT1, ZNF436, ZNF738

Silenced gene: STX10
